GSE135030 8 V 1 FLUDARABINE HUMAN
Homo sapiens, Enrichr library RummaGEO DrugPerturbations 2025

Study: GSE135030
Set type: genes differentially expressed after treatment with a drug or compound
Resource: https://rummageo.com/

Up-regulated or higher (334):
AANAT, ABCA6, ACADSB, ADAM29, ADGRV1, AGBL3, AGPAT5, AICDA, AIM2, ALDH7A1, ALG1, ANGEL2, ANK1, ANK3, AP4S1, ARLN, ARTN, ATP8A1, ATP8B1, B3GALT9, BLK, BLZF1, BMP3, C15orf40, C15orf62,
C6orf120, CARD16, CCDC200, CCR6, CCR8, CD19, CD38, CD40, CD53, CD69, CD79B, CD83, CERS6, CFAP54, CFAP70, CFLAR, CHDH, CHST12, CHURC1, CIPC, CLEC2D, CLHC1, CLN5, CLVS1, CMC1,
CMPK2, COA1, COL18A1, COL19A1, COMMD8, COX20, CR2, CRIPT, CRLF2, CRYZ, CTSH, CTSO, CTSS, CYSLTR1, DCUN1D4, DDX60, DDX60L, DET1, DGLUCY, DPH6, EDDM13, EIF5, ELL3, ELOVL6, ENPP2,
EPSTI1, ERVK3-1, F13A1, FAM13B, FAM228B, FANCL, FASTKD1, FASTKD2, FBXO9, FCGR2B, FCGR2C, FCRL3, FGF13, FILIP1L, FKTN, FSD1L, FSTL5, FTCDNL1, GAS6, GBP4, GCSH, GGACT, GLB1L2, GLRA3, GPC5,
GPCPD1, GPM6A, GPR15, GVQW3, GZMK, HERC6, HFM1, HIBCH, HMGN3, HOMER2, HPGD, HSH2D, HTRA3, IFI27, IFI44, IFI44L, IFI6, IFIT1, IFIT3, IFIT5, IFT70A, IFT70B, IFTAP, IGFL4, IKBKE,
IL10, IL19, IL3RA, ILKAP, IQCF1, IQCN, ISG15, ISG20, ITGAM, JCHAIN, KATNBL1, KBTBD8, KCNH1, KLHL9, KLRF1, KMO, KRABD5, KRCC1, KRIT1, L3MBTL4, LAMTOR3, LRRC4, LTB, LY86, LYPLAL1,
LYRM2, LYRM7, MACROH2A2, MAGT1, MAPK10, MAT2A, MED7, MEOX1, METTL8, MFSD1, MFSD6L, MICU2, MLKL, MMD, MMRN1, MRGPRX3, MRPL32, MS4A1, MS4A7, MTHFD2L, MYLK, N4BP2L2, NABP1, NDST3, NDUFAF6,
NEB, NIPAL1, NIT2, NOPCHAP1, NT5E, NTRK2, OPRD1, OR1K1, OR2V1, OR8A1, OTOGL, PAQR3, PARP12, PATL2, PCBD2, PCDH9, PDGFD, PIAS2, PIEZO2, PIGM, PIGW, PLAAT4, PLAC8, PLCE1, PLEKHG1,
PLEKHG7, PLSCR1, PNPT1, POLR2J2, POLR3G, POLR3H, POTEI, POU5F2, PPHLN1, PRSS2, PRSS58, PTPN13, PTPN2, PUS10, PUS7L, RASGRP2, RASSF6, RBMS1, RGS20, RHBDF2, RHOH, RIGI, RIPOR2, RNASEH2B, RPAP2,
RSAD2, RSRP1, RUBCNL, RUNX1T1, RXFP4, SAMD12, SAMD9, SAMD9L, SAMHD1, SCIMP, SELL, SGK1, SIRAL1, SLC12A1, SLC22A5, SLC2A5, SLC34A3, SLC35E3, SLC35F5, SLC38A9, SLC7A8, SLC9A9, SLFN12L, SLFNL1, SMIM14,
SP100, SPATA31G1, SPATA6L, SPCS3, SPDYE16, SREK1IP1, SRP19, SRSF8, SSPN, SSTR2, ST8SIA4, STAT1, STRADA, STX7, SUMF1, SYT17, TANK, TAPBPL, TAS2R46, TASL, TBXAS1, TCTA, TFPI2, TIA1, TIMD4,
TIMMDC1, TIRAP, TLE1, TLR1, TLR10, TLR7, TMC1, TMEM106B, TMEM165, TNFRSF19, TNFSF10, TP53INP1, TRABD2A, TRDMT1, TRIM22, TRIM55, TRNT1, TSEN2, TSNAX, TTPAL, TXNDC15, TXNDC9, UGT2B17, UNC50, VMA21,
VMP1, WASHC4, WDR11, WTIP, XAF1, ZBED11, ZBED8, ZBTB26, ZC3H12B, ZC3H12D, ZDHHC14, ZDHHC21, ZNF100, ZNF107, ZNF117, ZNF141, ZNF195, ZNF253, ZNF260, ZNF268, ZNF471, ZNF480, ZNF493, ZNF506, ZNF605,
ZNF66, ZNF675, ZNF701, ZNF708, ZNF780B, ZNF789, ZNF816, ZNF83, ZNF891

Down-regulated or lower (1256):
AAAS, AAMP, AARS1, AARS2, ABCA2, ABCB6, ABCF1, ABHD12, ABHD14B, ABHD4, ABL1, ACACB, ACADVL, ACAP3, ACD, ACLY, ACO1, ACOD1, ACOT7, ACOX1, ACSS2, ACTMAP, ACTN4, ACTR1B, ACTR2,
ACVR2B, ADAM15, ADAM8, ADISSP, ADM2, ADO, ADPRS, AFG3L2, AGAP2, AGAP3, AGPAT2, AGRN, AHCTF1, AHCYL1, AHCYL2, AHRR, AKAP17A, AKAP8L, AKT1, ALDH1B1, ALDH6A1, ALDOC, ALKBH4, ALKBH5, AMPD2,
ANGEL1, ANKRD11, ANKRD27, ANKRD28, ANKRD52, ANKRD9, ANKZF1, ANO8, ANP32A, ANP32B, ANXA11, ANXA6, AP1B1, AP1M1, AP2A1, AP2B1, AP2M1, AP3B1, AP3D1, AP3M2, AP5B1, APBB1, APOBEC3C, APOBEC3F, APOOL,
ARAP1, ARF6, ARHGAP17, ARHGAP19, ARHGAP30, ARHGAP35, ARHGAP9, ARHGEF1, ARHGEF12, ARIH1, ARL4C, ARL8A, ARPC5L, ASF1B, ASMTL, ASNS, ASS1, ATAD2, ATF3, ATF5, ATG13, ATN1, ATP1A4, ATP6V0C, ATP7A,
AURKAIP1, AXIN1, B4GALT2, B4GALT3, BAG3, BAHD1, BASP1, BAZ1A, BAZ1B, BCAT1, BCKDHA, BCR, BET1L, BHLHE22, BHLHE40, BICD2, BLMH, BLVRA, BPNT2, BRAT1, BRD1, BRD3, BRD4, BRI3BP, BTG1,
BUB1B-PAK6, C11orf24, C12orf75, C18orf54, C19orf47, C1orf198, CAB39, CABIN1, CALM3, CAMK2D, CAMK2N2, CAND1, CAPZB, CARD11, CARM1, CARS1, CASP2, CAV1, CBFB, CBL, CBX1, CBX4, CBX8, CC2D1A, CCDC50,
CCDC6, CCHCR1, CCL22, CCND3, CCNF, CCNG2, CCNI, CD109, CD320, CDC25A, CDC37, CDC6, CDCA4, CDCA5, CDCA7L, CDCA8, CDH17, CDIP1, CDK11B, CDK16, CDK2, CDK2AP2, CDKN2D, CDPF1, CDR2,
CDT1, CDV3, CDYL, CEBPG, CEP131, CERS2, CERT1, CHAF1A, CHAF1B, CHD1L, CHD3, CHEK1, CHERP, CHMP4B, CHMP7, CHSY1, CIC, CIZ1, CKAP5, CLASP2, CLEC17A, CLIP1, CLIP2, CLN8, CLSTN1,
CLTC, CMAS, CMPK1, CNNM3, CNOT12, CNOT6, CNOT6L, CNTROB, COASY, COPG2, CORO7-PAM16, COTL1, CPAP, CPEB4, CPOX, CPSF1, CPT1A, CRAT, CREBL2, CRTC2, CRYBG1, CS, CSF1, CSGALNACT2, CSNK1G2,
CSNK2A2, CTBP1, CTCF, CTDP1, CTDSP2, CTNNA1, CTNNAL1, CTNNBIP1, CTSV, CXorf38, CXXC1, CYB5R3, CYTH3, D2HGDH, DCAF15, DCP1A, DCP2, DCPS, DCTN1, DDB1, DDB2, DDIT3, DDIT4, DDX23, DDX24,
DDX41, DDX42, DDX6, DEF6, DEK, DENND11, DENND1A, DGKZ, DHX16, DHX30, DHX38, DIAPH1, DIAPH3, DMBT1, DNAJB5, DNAJC5, DNAJC6, DNM2, DNMT1, DNPEP, DOCK6, DOCK7, DOK1, DOK3, DOT1L,
DPP3, DPP7, DPP9, DPYSL2, DTL, DUSP12, DUSP4, DVL1, DYNC1H1, DYRK1A, E2F1, E2F2, E2F7, ECH1, EDC4, EDEM1, EEF1D, EEF2, EEFSEC, EFHD2, EFL1, EFTUD2, EHBP1L1, EHMT1, EIF1,
EIF3A, EIF3B, EIF3C, EIF3D, EIF3F, EIF4A3, EIF4B, EIF4EBP1, EIF4G1, EIF4H, EIF5B, ELAVL1, ELMO1, EML2, ENKD1, ENO1, ENO2, ENTREP3, EPAS1, EPN1, EPRS1, EPS15L1, ERAL1, ERCC5, ERI1,
ESYT2, ETF1, ETV4, ETV5, EXO1, EXOC5, F11R, FAAP100, FAM107B, FAM110A, FAM114A1, FAM167A, FAM171A2, FAM174A, FAM53B, FANCG, FANCI, FARSA, FASN, FBL, FBRSL1, FBXO21, FBXO31, FBXO33, FBXO45,
FBXO46, FBXW5, FBXW7, FEN1, FERMT3, FIP1L1, FKBP5, FKBP8, FLII, FLNA, FLOT2, FMNL1, FMNL2, FMNL3, FN3KRP, FOSL2, FOXJ2, FOXK2, FOXM1, FOXN3, FOXO1, FOXP4, FSCN1, FTH1, FTL,
FTO, FXR1, FXR2, FZR1, G3BP1, G3BP2, GAA, GAB2, GADD45B, GALK2, GALNT12, GARS1, GAS7, GBE1, GCC1, GCN1, GFPT1, GGA3, GGNBP2, GID4, GIGYF1, GIGYF2, GLE1, GM2A, GMDS,
GMEB2, GMNN, GNA11, GNA13, GNAI2, GNAS, GNB1, GNB2, GNL2, GNPDA1, GOLGA2, GOLIM4, GOLT1A, GPATCH2, GPR137, GPR157, GPRIN1, GPT2, GRAMD1A, GRB2, GRID1, GRK2, GRK6, GSK3A, GSPT1,
GSR, GTF2E2, GTF2F2, GTF3C4, GTF3C5, GTPBP1, GTPBP6, HABP4, HACL2, HADHA, HAPSTR1, HASPIN, HBS1L, HCK, HCLS1, HDAC10, HDAC3, HDAC5, HDAC9, HDGF, HDGFL2, HDHD5, HDIP1, HELLS, HIC1,
HIRIP3, HMGA1, HMGB3, HMGCS1, HMGXB3, HMGXB4, HMX3, HNRNPA0, HNRNPA1, HNRNPAB, HNRNPD, HNRNPL, HNRNPR, HNRNPUL1, HNRNPUL2, HOMER1, HOMER2, HOOK2, HPCAL1, HPS1, HPS3, HSD17B4, HSDL2, HSP90AA1, HSP90AB1,
HSPA1B, HSPA4L, HSPA5, HSPA9, HTR6, HYOU1, IARS1, IDH2, IDH3B, IDS, IGF1, IL32, ILF3, ILRUN, IMPDH1, IMPDH2, INAVA, INCENP, INF2, INHBE, INPP5B, INPPL1, INTS1, IPO13, IRF2BP1,
IRF2BP2, IRF2BPL, ITGB2, ITGB5, ITGB7, ITPK1, ITPR3, ITPRIPL1, ITSN1, JADE1, JMJD6, JUN, KATNB1, KCNAB2, KCTD12, KCTD2, KCTD5, KDELR1, KDM1A, KDM2B, KDM3A, KDM4B, KDM5C, KHDRBS1, KHNYN,
KIAA0232, KIAA0513, KIAA0930, KIF11, KIF16B, KIF18B, KIF1C, KIF20B, KIF21A, KIF21B, KIF22, KIF2A, KIF2C, KIF4A, KIFC1, KLHDC10, KLHL21, KLHL36, KLHL6, KPNB1, KYAT1, LDHB, LEMD2, LEO1, LIMK2,
LIMS1, LITAF, LMBR1, LMF2, LMNA, LMNB1, LMNB2, LMO4, LOC102724023, LOC102724560, LOC112694756, LONP1, LONP2, LONRF1, LOXL3, LPIN1, LRIG1, LRPPRC, LRRC20, LRRC25, LRRC26, LRRC47, LRRC8A, LRRFIP2, LSM11,
LTA4H, LTF, LY9, MAF1, MAFF, MAFG, MAGED1, MAN1A1, MAP2K1, MAP2K2, MAP3K3, MAP3K4, MAP4K2, MAP7D1, MAPK13, MAPK14, MARS1, MAST3, MAZ, MB21D2, MBD1, MCM3, MCM3AP, MCM4, MCM5,
MCM6, MCM7, MCUR1, MDFIC, MDH2, MED12, MED16, MED25, MEF2D, MEIS2, METAP2, METTL13, METTL16, MEX3C, MFAP1, MFHAS1, MFN2, MGAT4B, MIB1, MINK1, MKRN1, MLF2, MLST8, MMS19, MOB2,
MOB3A, MOGAT1, MON1B, MOV10, MPRIP, MRC2, MRFAP1, MRGBP, MRPL37, MRTFA, MSH2, MSH6, MSL1, MSN, MTHFD1, MTHFD1L, MTHFD2, MTREX, MVD, MYB, MYBL2, MYDGF, MYH10, MYH9, MYO18A,
MYO1E, MYO1F, MYO1G, MYO6, MYO7B, MYO9B, N4BP3, NAA30, NAB2, NADK, NAPRT, NARS1, NASP, NBEAL2, NCAPD2, NCAPD3, NCAPG, NCAPG2, NCAPH, NCF2, NCK2, NCKIPSD, NCOR2, NCS1, NDUFS2,
NDUFV1, NECTIN1, NELFB, NF2, NFATC2, NFE2L2, NFIL3, NFIX, NFKB1, NFKB2, NFKBIB, NHERF1, NHSL1, NIN, NISCH, NLE1, NLRX1, NOC2L, NONO, NOP14, NOP53, NPEPPS, NPHP4, NR3C1, NRARP,
NRM, NRROS, NSD2, NSFL1C, NSMCE3, NSMF, NSUN5, NUCKS1, NUDCD3, NUDT21, NUDT8, NUMA1, NUP155, NUP160, NUP188, ODF2, OGFR, OSBPL11, OSGIN2, OTUD1, OXCT1, OXSR1, PABPC1, PABPC4, PACSIN2,
PAF1, PAICS, PAK4, PALD1, PANK4, PARD6B, PARP1, PARP10, PARP16, PARVB, PAXX, PCIF1, PCK2, PCM1, PCYT2, PDAP1, PDCD11, PDCD7, PDCL, PDE4A, PDHA1, PDLIM1, PDXDC1, PDXK, PDXP,
PDZD8, PEG10, PELO, PELP1, PER1, PEX5, PEX6, PFKFB4, PFKL, PFKM, PFKP, PGM1, PGPEP1, PHACTR1, PHF1, PHF10, PHF13, PHF19, PHF20, PHGDH, PHRF1, PI4KA, PIAS3, PIAS4, PIH1D1,
PIK3CB, PIK3R1, PIM3, PIP4K2B, PITHD1, PITPNM1, PKMYT1, PKN1, PKN2, PKNOX2, PKP4, PLAA, PLCG1, PLCG2, PLEC, PLEKHA7, PLEKHF1, PLEKHH3, PLEKHM2, PLK1, PLP2, PLS1, PLXNB2, PML, PMM1,
PNKP, POLA2, POLD1, POLD2, POLD3, POLGARF, POLR1A, POLR1E, POLR3D, PPIG, PPM1A, PPM1F, PPM1G, PPME1, PPP1CB, PPP1R15A, PPP1R16B, PPP1R18, PPP1R3G, PPP1R7, PPP1R9B, PPP2R3B, PPP2R5B, PPP2R5D, PPP3R1,
PPP4R2, PPP6R1, PPTC7, PRC1, PRDX5, PREB, PREX1, PRKAR1A, PRKCA, PRKCB, PRKCH, PRKCSH, PRPF31, PRPF38B, PRPF6, PRR5, PRRC1, PRX, PRXL2A, PRXL2B, PSAT1, PSIP1, PSMD11, PSMD2, PSMF1,
PTBP1, PTPN1, PTPN12, PTPRA, PTTG1, PUM2, PURA, PWP2, PXDN, PYCR1, PYCR2, PYGL, PYGO2, QARS1, QNG1, RAB11FIP1, RAB14, RAB1B, RAB24, RAB27A, RAB33B, RABL6, RACGAP1, RAD23A, RAD54B,
RAD54L, RALB, RALY, RANBP3, RANGAP1, RAP1A, RARA, RASAL3, RAVER1, RBL2, RBM10, RBM15, RBM15B, RBM23, RBM42, RBPMS2, RBSN, RCC1L, RCC2, RCCD1, RECQL, RECQL4, REEP4, RELL1, REPS1,
RFLNB, RGMB, RGS1, RGS12, RGS14, RGS16, RHNO1, RHOB, RHOG, RILPL2, RIMS3, RIN3, RIPK2, RIPOR1, RMI2, RMND5A, RNASE1, RNASE12, RNF144A, RNF168, RNF187, RNF20, RNF208, RNF26, RNF4,
RNF40, RNMT, RNPEP, RNPEPL1, RNPS1, RPAP1, RPAP3, RPL22, RRAGD, RRM1, RRM2, RSBN1, RTN3, RTN4, RUFY1, RXRA, RYBP, SACK1G, SAE1, SAFB, SAMD1, SAMD4B, SAPCD2, SARS1, SART1,
SART3, SBF1, SCAF1, SCAF4, SCAMP5, SDCBP, SDHA, SEC14L1, SEC16A, SELENOO, SEPHS2, SEPTIN11, SERBP1, SERTAD2, SESN2, SET, SF3A1, SF3A2, SF3B2, SF3B3, SFXN1, SGSM3, SH2D3C, SH3GL1, SH3GLB2,
SHC1, SHCBP1, SHKBP1, SHMT1, SHMT2, SIAH2, SIRT1, SIRT6, SIX5, SKIC2, SLC15A3, SLC16A1, SLC1A5, SLC25A1, SLC25A15, SLC25A25, SLC25A37, SLC25A39, SLC2A3, SLC2A4RG, SLC35A4, SLC37A4, SLC38A1, SLC39A7, SLC3A2,
SLC41A1, SLC4A7, SLC66A1, SLC66A2, SLC7A5, SLC9D1, SLCO4A1, SLK, SLPI, SLU7, SLX1A, SMAP2, SMARCA5, SMC1A, SMC3, SMG6, SMOX, SMPD4, SNRNP200, SNRPA, SNX8, SOCS4, SON, SOS2, SPAG5,
SPAG9, SPC24, SPTY2D1, SQSTM1, SRC, SRF, SRP68, SRRM2, SRSF4, SSBP4, SSH1, SSRP1, ST13, ST6GALNAC4, STAG2, STAM, STAT3, STAT5B, STAU1, STK11, STK25, STK40, STRBP, STRN4, STXBP1,
SUDS3, SUPT16H, SUPT5H, SURF6, SUV39H1, SYDE2, SYNE3, SYTL3, TAB1, TAC4, TACC1, TACC3, TADA3, TAF6, TANK, TAOK2, TARS1, TBC1D10B, TBC1D13, TBC1D25, TBL1XR1, TBX21, TCAF2, TCEA1, TCF19,
TCFL5, TCOF1, TDP1, TDRKH, TEDC2, TENT4B, TERF2, TERF2IP, TES, TFE3, TFIP11, TGFB1, TGFBR3, THOC3, THOP1, THRA, TICRR, TIMELESS, TK1, TLN1, TLNRD1, TMED9, TMEM109, TMEM143, TMEM201,
TMEM268, TMPO, TMUB1, TNFAIP3, TNFRSF10D, TNFRSF1B, TNPO3, TNRC18, TOM1, TOMM70, TONSL, TOP2A, TOP2B, TOR4A, TP53BP1, TP73, TPR, TPRN, TPX2, TRAP1, TRIB2, TRIB3, TRIM11, TRIM28, TRIM39,
TRIM4, TRMT1L, TSC22D3, TSC22D4, TSPAN33, TSPYL2, TSR2, TTF1, TTLL4, TTYH3, TUBA1B, TUBG1, TUT1, TWSG1, TXNIP, TXNRD1, TYMS, U2AF2, UBA1, UBA7, UBALD2, UBC, UBE2H, UBE2K, UBE2M,
UBE2R2, UBE4B, UBL3, UBR3, UBR7, UCK1, UCK2, UHRF1, UIMC1, ULK1, UNC119B, UNC45A, UNG, UPF1, UPF2, URI1, USP1, USP11, USP14, USP20, USP30, USP32, USP37, USP4, USP47,
USP5, VAMP7, VAV2, VCP, VDAC1, VDAC2, VEGFA, VEGFB, VGLL4, VIM, VLDLR, VPS26B, VPS35, VPS37C, VPS51, VPS72, VSIG2, WAPL, WARS1, WASF2, WDFY1, WDHD1, WDR1, WDR24, WDR5,
WDR76, WDR82, WDR90, WEE1, WIPI1, WIPI2, WNT10A, WSB2, XAB2, XPO1, XPO6, XPOT, XRN2, XYLT1, YARS1, YBX3, YIPF2, YWHAG, YWHAH, YY1, ZBED3, ZBTB1, ZBTB10, ZBTB11, ZBTB17,
ZBTB18, ZBTB7A, ZBTB7B, ZC3H18, ZDHHC7, ZDHHC8, ZFP36L1, ZMIZ1, ZNF106, ZNF146, ZNF212, ZNF213, ZNF282, ZNF317, ZNF367, ZNF395, ZNF496, ZNF574, ZNF598, ZNF672, ZNF687, ZNF710, ZNF768, ZNF777, ZNF787,
ZNF821, ZNF83, ZNF865, ZNRF2, ZWINT, ZYG11B
